Organism: Rattus norvegicus
Source: Enrichr library DrugMatrix
Set type: genes differentially expressed in rat or human cells and tissues after a compound
Resource: https://ntp.niehs.nih.gov/drugmatrix/

Up-regulated or higher (285):
Aadac, Acaa2, Acbd6, Acox1, Acp3, Acsl4, Adamts1, Adtrp, Aif1, Akr1c14, Alb, Amfr, Ankrd13c, Apcs, Apoa1, Apoa2, Apoa5, Apoe, As3mt, Tat, Atp1b1, Atp5mc3, Atp6ap2, Baat, Babam2,
Bet1, Btbd1, Btf3, Bud31, Bzw1, C17h6orf62-ps1, C18h18orf32, C1galt1c1, C1h11orf58, C2, C9, Ccdc126, Ccl6, Ccz1, Cd302, Cdc50a, Cdh1, Cdo1, Cebpd, Cept1, Ces1c, Churc1, Ciao2a, Cisd1, Cks1b,
Clpx, Cmbl, Cmc1, Cnppd1, Commd6, Cox14, Cox7b, Crb3, Cstb, Ctsf, Ctsl, Cul3, Cxcl1, Cyp17a1, Cyp1a2, Cyp2a2, Cyp2c22, Cyp2c6, Cyp7a1, Depp1, Dnajc15, Uox, Dpyd, Dpys, Dram2,
Echdc2, Eef1b2, Ehhadh, Eif2s1, Eif2s2, Eif5, Emc2, Emc3, Enc1, Erlin1, Fabp7, Fam98a, Fcgrt, Fcna, Fetub, Fkbp11, Fmo3, Fmo5, Fndc3a, G3bp2, Gc, Gck, Gk, Glul, Glyatl2,
Gnpnat1, Grpel1, Gsta3, Gusb, Hacd2, Hacl1, Hadh, Havcr1, Hdip1, Herpud1, HIAT1, Hnrnpk, Hp, Hprt1, Hspa8, Hspb8, Hspe1, Ifrd1, Igfbp2, Immt, Inmt, Insig2, Ipo7, Itih4, Itpa,
Kgd4, Ldhal1, Lmbrd1, LOC679725, Ltap1, Marchf6, Mat2b, Mdh2, Med21, Mfsd2a, Mgmt, Mpc1, Mrpl15, Mrpl28, Mrpl53, Mrpl9, Mrps23, Mrps33, Mrps35, Mrps7, Mterf4, Ndfip1, Ndufa5, Ndufb11, Ndufb8,
Nedd8, Nme2, Nr0b2, Nudt4, Nudt7, Osbpl9, Ostf1, Pacc1, Pah, Pbld1, Pccb, Pck1, Pdcd2, Pdcd6ip, Pdia5, Pfdn1, Pfdn5, Pgcka1, Phb2, Pitpnb, Plekhb1, Plpbp, Pmpca, Pnpla2, Pnrc1,
Pc, Polg2, Polr2g, Pon1, Pop5, Ppa1, Ppcs, Prdx4, Psma5, Psma6, Psmb4, Psmc1, Psmd6, Psme4, Pttg1ip, Rab29, Rab5if, Rack1, Ran, Rbbp7, Rbis, Rbp1, Rcl1, Rdh16, Retreg1,
RGD1561181, RGD1565157, Rnf128, Rnf139, Rpl10a, Rpl23, Rpl32, Rpl35a, Rps10, Rps17, Rps19, Rps20, Rps6, Rps8, Rpsa, Rsl1d1, S100a4, S100a9, Sar1b, Sc5d, Sdf2l1, Sds, Selenof, Selenoh, Selenop,
Selenow, Serp1, Serpina10, Serpina3c, Slc19a2, Slc25a33, Slc38a2, Slc40a1, Snrnp25, Snrpel1, Sorbs1, Sparc, Spcs3, St3gal6, SULT1C1, Sult1e1, Sult2a1, Sypl1, Tbca, Tbce, Tcp1, Tfrc, Tgoln2, Timcc, Timm10,
Timm8a1, Tm9sf2, Tmcc2, Tmed7, Tmed9, Tmem11, Tmem14c, Tmem183a, Tmem208, Tmem218, Tmem256, Tnfrsf9, Tram1, Tsku, Ttn, Txn1, Txndc12, Uba2, Ube2b, Ubl3, Ufsp2, Uqcc2, Uqcrc2, Uqcrh, Use1,
Usp3, Vdac3, Vmp1, Vnn1, Washc3, Xirp1, Yipf1, Yrdc, Zfand6, Zfp354a

Down-regulated or lower (315):
Aadat, Abat, Abcc6, Abhd14b, Acly, Acox2, Acp2, Acsl1, Acta2, Adh1c, Adipor2, Adora3, Adra2b, Agt, Ak3, Akap4, Akr1a1, Alad, Anapc2, Ang, Ankrd46, Anp32a, Aox1, Apoc1, Araf,
Arap1, Arhgef19, Asic3, Asxl1, Atp5f1d, Atp5mc1, Atp5mc2, Azgp1, Banf1, Bkgd, Bmp1, Brd2, Bri3, Bsg, C13h1orf115, C1qa, C1qb, C1qbp, C1s, C3, Ca3, Calm2, Capn15, Cavin3, Cd74,
Cebpa, Cfi, Cfl1, Chpt1, Chst10, Cideb, Cldn3, Clta, Clu, Comt, Copb2, Cops9, Copz1, Cox5a, Cpb2, Cpd, Cpq, Creg1, Crym, Csad, Csrp1, Ctdsp1, Ctsc, Cuta, Cxcl12,
Cxxc5, Cyb5a, Cyp2c11, Cyp2f4, Cyp3a23-3a1, Cyp4f6, Cyp8b1, Dapk1, Dazap1, Dcxr, Ddc, Ddx24, Ddx6, Desi2, Dgat2, Dhrs3, Dmgdh, Dnajc3, Dnase1l3, Dnlz, Dnpep, Dohh, Dusp2, Ebpl, Eci3,
Eef2, Ephx1, Ephx2, Etfb, Ethe1, Faap24, Fabp1, Fads1, Fads2, Fah, Fahd2a, Fasn, Fbp1, Fgb, Fmo1, Furin, Fzd5, G0s2, Gadd45a, Galnt2, Gamt, Gbe1, Gcgr, Gckr, Gclm,
Gda, Ghdc, Glod5, Gnmt, Grhpr, Gsta2, Gstm1, Gstt3, Gucy1b2, Haao, Hal, Hand1, Hao2, Helz2, Hhex, Hmga2, Hmgcs1, Hrg, Hsd17b2, Hsd3b7, Hspa5, Hspb3, Ibsp, Id2, Id3,
Il6st, Inhbe, Isca2, Itih3, Katnbl1, Kcna2, Khk, Kmt2b, Lamp2, Lcat, Ldha, Lhfpl3, Lipc, Lman1, Macrod1, Map2k5, Masp2, Mbd3, Mgat3, Mgat4b, Mgst1, Mif, Mmp2, Mpst, Mrps5,
Msmo1, Mtarc1, Mxd4, Myh9, Ndufaf8, Ndufb10, Ndufs7, Nherf1, Nipsnap3a, Nit1, Nlgn2, Npm1, Nptxr, Nr1h3, Nr1h4, Nrep, Nsdhl, Nt5e, Orm1, Osgin1, Otc, P4hb, Pabir1, Papss1, Pdia3,
Pdia4, Pdk1, Pdk2, Pecr, Perp, Pgap6, Pgk1, Pgls, Pgm1, Pigr, Pkd2, Pklr, Plbd2, Pld2, Plg, Plpp3, Pmvk, Popdc2, Ppdpf, Ppp1r3c, Ppp2r1b, Ppp4r3a, Prdx1, Prelid1, Proc,
Prph, Prpsap2, Psmd4, Psme1, Psph, Ptgr1, Pts, Pxmp2, Pyroxd2, Rai14, Rarres2, Rida, Rmnd5a, Rnase4, Rnf19a, Rpl29, Rpl39, Rpl6, Rps15, Rrp7a, Sars1, Scn4a, Sdc2, Sdhb, Selenbp1,
Serpina3m, Serpina3n, Serpind1, Serping1, Serpini2, Sert1, Sgta, Shfl, Shmt2, Sigmar1, Slc22a18, Slc22a7, Slc25a10, Slc25a25, Slc25a3, Slc25a30, Slc27a2, Slc2a2, Slc2a5, Slc37a4, Slpi, Smad5, Smco4, Smpd1, Snx3,
Sod1, Spon2, Spp2, Srrm2, Srsf5, Ssna1, Stac3, Stard10, Stbd1, Swi5, Tacr1, Taldo1, Tcea3, Tmbim6, Tmem150a, Tmem176a, Tmem254, Tnf, Tob2, Tpsb2, Tpt1, Trim28, Trnt1, Tsc22d1, Tspan31,
Tst, Tubb4b, Ugdh, Ugt2b15, Urah, Usf2, Usp2, Vdac2, Vkorc1, Vps51, Vrk3, Vtn, Wbp1l, Wbp2, Wfdc2

Gene list: Aspirin-375 mg/kg in Corn Oil-Rat-Liver-0.25d
